Organism: Homo sapiens
Source: Harmonizome dataset CMAP Signatures of Differentially Expressed Genes for Small Molecules
Set type: small molecule perturbation
Association: gene-small molecule associations by differential expression of gene following small molecule perturbation
Measurement: gene expression by microarray

Increased expression (100):
SAMD4A, RNF41, MAPT, NTSR1, LMNB1, MYLIP, ETV1, KIAA0319L, PER1, TRIM29, AMDHD2, BRF2, CTSZ, XYLT2, GRK2, RUSF1, FBXL2, NCOA2, KLHL28, LYN, ITGB5, URI1, BBS9, STK4, PRMT2,
LDB1, EXOC7, WDTC1, ARHGAP26, JAK2, PPP3R1, DBF4B, MTA1, ANXA10, PPP2R3B, TBCD, PLEKHG3, RAB2A, ING1, LYPD3, PCNX2, PIGN, ACOT11, GLRX3, KCNJ5, DEPTOR, TCF4, KDM4C, SIVA1, CD40,
C1orf116, NPEPL1, INPP5K, ZNF253, SAYSD1, CDKN1C, ZNF768, PPIL2, APP, HOXC10, CDK13, LRRC61, CDKL3, PLEKHM2, LAMP1, SFTPB, HINFP, CHKB, HMGCS1, ZER1, WDR55, BAK1, CORO2A, NPM3, IL15RA,
MLLT10, CNNM4, GIT2, MAPK11, SLC11A2, MIA2, SEC14L2, RPH3AL, USB1, IL11, CCT6B, MRNIP, SYNGR1, GABBR2, OAS2, GLYR1, ELOVL6, TBC1D19, PLCG1, SLC35G2, SARM1, ESRRG, TRIM66, PBXIP1, SUGP1

Decreased expression (100):
- ADAM15 (ADAM metallopeptidase domain 15)
- ANKEF1 (ankyrin repeat and EF-hand domain containing 1)
- ANKFY1 (ankyrin repeat and FYVE domain containing 1)
- ANKRD1 (ankyrin repeat domain 1)
- ARHGAP10 (Rho GTPase activating protein 10)
- ARHGEF28 (Rho guanine nucleotide exchange factor 28)
- ARPIN (actin related protein 2/3 complex inhibitor)
- BATF3 (basic leucine zipper ATF-like transcription factor 3)
- BCAS4 (breast carcinoma amplified sequence 4)
- BMP15 (bone morphogenetic protein 15)
- CAMKMT (calmodulin-lysine N-methyltransferase)
- CBX4 (chromobox 4)
- CCL22 (C-C motif chemokine ligand 22)
- CCN2 (cellular communication network factor 2)
- CCNO (cyclin O)
- CDKL1 (cyclin dependent kinase like 1)
- CHRNA9 (cholinergic receptor nicotinic alpha 9 subunit)
- CIDEB (cell death inducing DFFA like effector b)
- CLIC3 (CLIC family member 3)
- CNGB3 (cyclic nucleotide gated channel subunit beta 3)
- CNNM1 (cyclin and CBS domain divalent metal cation transport mediator 1)
- COBL (cordon-bleu WH2 repeat protein)
- CORO1A (coronin 1A)
- CYB5R2 (cytochrome b5 reductase 2)
- CYTH3 (cytohesin 3)
- DHRS9 (dehydrogenase/reductase 9)
- DOC2A (double C2 domain alpha)
- EFNB1 (ephrin B1)
- ELP6 (elongator acetyltransferase complex subunit 6)
- EN2 (engrailed homeobox 2)
- ENTPD5 (ectonucleoside triphosphate diphosphohydrolase 5)
- FLT4 (fms related receptor tyrosine kinase 4)
- GK3 (glycerol kinase 3)
- GNL3LP1 (G protein nucleolar 3 like pseudogene 1)
- GPR21 (G protein-coupled receptor 21)
- GPRIN2 (G protein regulated inducer of neurite outgrowth 2)
- H2AC14 (H2A clustered histone 14)
- H3C3 (H3 clustered histone 3)
- HLA-DMA (major histocompatibility complex, class II, DM alpha)
- HPS6 (HPS6 biogenesis of lysosomal organelles complex 2 subunit 3)
- IFNA14 (interferon alpha 14)
- IFNB1 (interferon beta 1)
- IKZF5 (IKAROS family zinc finger 5)
- IRF2BP1 (interferon regulatory factor 2 binding protein 1)
- ISYNA1 (inositol-3-phosphate synthase 1)
- ITGB2 (integrin subunit beta 2)
- ITIH2 (inter-alpha-trypsin inhibitor heavy chain 2)
- JUNB (JunB proto-oncogene, AP-1 transcription factor subunit)
- KBTBD4 (kelch repeat and BTB domain containing 4)
- KCTD15 (potassium channel tetramerization domain containing 15)
- KIZ (kizuna centrosomal protein)
- KLHL25 (kelch like family member 25)
- KRT8P12 (keratin 8 pseudogene 12)
- LOC202181
- LZTR1 (leucine zipper like post translational regulator 1)
- MAP4K2 (mitogen-activated protein kinase kinase kinase kinase 2)
- MMP10 (matrix metallopeptidase 10)
- MMP13 (matrix metallopeptidase 13)
- MMP2 (matrix metallopeptidase 2)
- MOXD1 (monooxygenase DBH like 1)
- NFIX (nuclear factor I X)
- ODAD2 (outer dynein arm docking complex subunit 2)
- OTUB2 (OTU deubiquitinase, ubiquitin aldehyde binding 2)
- PACS1 (phosphofurin acidic cluster sorting protein 1)
- PADI1 (peptidyl arginine deiminase 1)
- PCDHGB5 (protocadherin gamma subfamily B, 5)
- PDGFRL (platelet derived growth factor receptor like)
- PECR (peroxisomal trans-2-enoyl-CoA reductase)
- PHEX (phosphate regulating endopeptidase X-linked)
- PIM2 (Pim-2 proto-oncogene, serine/threonine kinase)
- PLAG1 (PLAG1 zinc finger)
- PLEKHF1 (pleckstrin homology and FYVE domain containing 1)
- POLR3E (RNA polymerase III subunit E)
- PRF1 (perforin 1)
- PRICKLE3 (prickle planar cell polarity protein 3)
- PRSS16 (serine protease 16)
- RAI2 (retinoic acid induced 2)
- RUNDC3B (RUN domain containing 3B)
- RUSC2 (RUN and SH3 domain containing 2)
- SCGB2A2 (secretoglobin family 2A member 2)
- SCML2 (Scm polycomb group protein like 2)
- SLC25A21 (solute carrier family 25 member 21)
- SLC41A3 (solute carrier family 41 member 3)
- SLC9A7 (solute carrier family 9 member A7)
- SLN (sarcolipin)
- STAG3 (STAG3 cohesin complex component)
- STON1 (stonin 1)
- SULT1A2 (sulfotransferase family 1A member 2)
- SULT1B1 (sulfotransferase family 1B member 1)
- TAF13 (TATA-box binding protein associated factor 13)
- TMEM121 (transmembrane protein 121)
- TMEM156 (transmembrane protein 156)
- TNFSF12 (TNF superfamily member 12)
- TRDMT1 (tRNA aspartic acid methyltransferase 1)
- VPS11 (VPS11 core subunit of CORVET and HOPS complexes)
- WDR91 (WD repeat domain 91)
- ZFHX2 (zinc finger homeobox 2)
- ZNF124 (zinc finger protein 124)
- ZNF385D (zinc finger protein 385D)
- ZNF573 (zinc finger protein 573)

Gene set: AG-028671-6557
